Organism: Homo sapiens
Source: BioGRID ORCS
Library: TKO (Toronto Knockout) v1 (CRISPRn, knockout, Cas9)
Format: Pool, negative selection
Genes scored: 16975
Analysis: BAGEL
Hit criterion: Score.1 (Bayes Factor) > 3.0
Study: MacLeod G (2019), PMID 30995489

Hits (1737):
KPNB1, VHL, TXNL4A, XRN2, POP5, IMP3, RRS1, EEF1AKMT3, CYP27B1, CIAO2B, DHX15, YARS1, RANGAP1, DDX46, THOC2, UPF2, RNGTT, R3HDM2, CCT7, POLR2L, MED11, KTI12, SRSF2, OSGEP, NAT10,
SSU72, NLE1, NOC4L, TRAPPC8, POLR2A, KAT8, IARS1, EFTUD2, PAK1IP1, ERCC2, NSMCE3, NOP56, CCT4, TICRR, DBR1, TERF2, BUB3, SACS, INTS9, NFS1, GPKOW, NVL, FBL, CDK9, LSM7,
CPM, ALG1, RCC1, PDCD11, ELP5, POLR1C, LRR1, TARS2, RMP24, EIF4A3, TTC27, POLR3C, SHMT2, DDB1, NOP16, TUBGCP6, CPSF3, NHLRC2, POLR3H, RACK1, CENPW, LUC7L3, RCL1, SLC35B1, ILK,
LAS1L, DOT1L, MYC, EXOSC8, CENPA, DOLK, ATP2A2, NSF, ELP4, AIRIM, NAA25, EEF2, SYS1, CENPP, UBA1, CENPK, SF3B5, ANAPC4, TRMT5, TBCD, RABGGTB, WWTR1, VARS1, GINS3, THOC5,
PRMT1, COPA, DHPS, VPS28, POLR3A, AUP1, PSMA5, NAE1, GTF3C5, USP39, CIAO1, DGCR8, NUDT21, TSEN54, ODR4, GRPEL1, PWP2, PPIL4, WDR74, NARS1, TONSL, MDM2, RAE1, ELP1, PSMA7,
XPO1, NSMCE4A, CTR9, HSCB, WDR43, SEPSECS, RPN2, DPH1, EIF2B1, WDR1, GTF3C1, UTP4, CPSF2, NOP14, SMC4, SARS1, PSMD13, HSD17B12, ELP3, RPP21, ATP6V0C, WARS1, CEBPZ, RPN1, ECT2,
KIF23, RBM14, DDOST, AARS1, PLK1, SF3B3, TNPO3, PSMB4, CCNH, FARSB, SMAD4, PSMD3, POLR3K, NDOR1, RPP40, PRPF19, TIMM10, HDAC3, LTO1, WDR33, USPL1, CTDP1, POLR2H, POLR3F, MRPL13,
RRM1, GET1, AURKB, U2AF2, LSM11, MASTL, SCFD1, RBM25, TOP1, ARMC7, VIRMA, EXOSC4, UTP14A, NELFB, EXOSC6, FARSA, STN1, VCP, CDC123, SKA3, MRPS14, DNAJA3, PSMD14, POLR2B, PSMA1,
SEC13, DAD1, PIP4K2C, PAFAH1B1, HUWE1, CDC16, PES1, PRPF3, TRIAP1, DET1, METAP1, RTF2, HJURP, NAA15, COX10, RPS5, CTU2, ZNF407, VRK1, PRPF31, ISG20L2, MOCS3, DCAF7, WDR46, GARS1,
TANGO6, UTP23, RNPC3, GTF2H4, POLR1H, ZC3H8, PCNA, LARS1, CIT, CINP, DHX37, SPOUT1, XRN1, ALG13, CRKL, STAC3, SS18L2, ISCU, CUL1, MIPEP, NDUFB10, ORC5, EIF3M, ARCN1, MRPS24,
NCAPG2, INTS8, POP1, ZBTB11, CDCA8, RPA1, TINF2, GNL2, SPDL1, PI4KB, RFC2, ATP5F1B, NCBP2, KNL1, DPAGT1, NDUFAB1, NDUFA2, COPB2, NR2F1, PSMB7, TLCD1, IMP4, RFC5, TRAPPC1, AFG2A,
KANSL1, MCM3, RMP64, PRPF4, HARS2, DMAP1, DHX36, ATP6V0B, GTF2B, TRAPPC3, ERCC4, NRF1, RNF113A, SNW1, CCT6A, POLR2C, CSTF1, DDX52, SAE1, GLRX3, DDX23, CENATAC, USP5, TUBGCP3, SBNO1,
DDX41, TM2D2, UPF1, TGFBR1, MAK16, SRP72, NELFA, OIP5, TSR1, TRAIP, MRPL39, KANSL3, RRP12, ELP6, TTI2, QARS1, SMC5, GEMIN5, GPS1, CCDC86, YARS2, CCNA2, SKIC8, PSMC2, SF3B1,
WDR77, HAUS4, FXN, RTF1, DDX6, XRCC3, LONP1, NAA10, GTF3C2, NCBP1, SACM1L, EIF6, DDX54, TMED10, YJU2, RUVBL1, TPX2, MEIS2, SPCS3, TCP1, E4F1, SLC7A6OS, TUT1, PSMD1, RRM2,
DIMT1, ZMAT5, DIS3, WDR75, SF1, UXT, MRPS23, CCNK, CDC6, CLP1, VPS13D, AFG2B, MCMBP, SNRNP48, MED12, PTK2, NUMA1, VMA22, SRSF7, WDHD1, TBCC, IARS2, NDUFB8, PSMD7, TAF1C,
CFDP1, SCO2, MRPL45, NRBP1, SOX9, NDUFA6, POLA2, ANAPC5, COPS6, NDUFS2, UBA5, HCFC1R1, TULP4, MARS2, ORC3, IPO7, FNTB, RACGAP1, CTC1, BRD4, BDP1, PPP1R8, COX4I1, AASDHPPT, POLE2,
SPTSSA, SEC16A, NUP88, PAXBP1, RNASEH2A, SOCS3, SUPT5H, BRIX1, BUD31, NR2C2AP, DHDDS, ITGA7, SNAPC2, POLR1B, CEP55, DCLRE1B, TRAPPC11, DPH2, PDRG1, WDR25, RPL18, STUB1, INTS3, CDK4, KARS1,
DTL, NOPCHAP1, RER1, PIGS, TBL3, UBTF, NKAP, CHMP6, MDN1, GINS4, PSMG4, MED26, PHF12, DNLZ, PSMB1, HAPSTR1, PSMD8, TRMT61A, NAA20, SRBD1, ANAPC2, NOL7, ANKLE2, DYNLRB1, SRRM2,
USP36, CDIPT, TIMM50, TAF5, MTOR, POP7, GRWD1, TSFM, TWNK, DDX56, WEE1, BRIP1, RIC8A, XYLT2, HINFP, MRPS35, IGF1R, UTP11, CSTF3, PSMB3, PPAN, DRAP1, OS9, CSNK2B, MCM2,
POU3F2, UROS, SMC1A, LIAS, PMPCA, FARS2, UBA2, RPS19BP1, PFDN2, CHTF18, NDC80, STX18, ERCC3, CEP192, MRPL21, SON, HAUS5, ITGB1, RFC4, SCO1, RBM19, PPWD1, SAXO6, NOC3L, WDR3,
ARHGAP9, NUP58, LMO4, ILF2, NUP85, NF1, RPS2, PSMD11, MARCHF9, SEL1L, UFSP2, DCTN2, ABCB7, MMS19, EXOSC9, TRAPPC4, SDAD1, NUP205, GTF3C4, POLR2D, MRPL10, DROSHA, TUBGCP2, VCL, SMC2,
INTS6, UTP25, SOD1, WDR70, TRMT112, SNRNP35, UTP20, MRTO4, RARS2, RAD51D, SQLE, DDX21, CHCHD1, LYRM4, TUFM, NOL6, NUP98, POLRMT, DNAJC9, ECD, CPSF6, IKBKG, DNM1L, PRPF18, PAN3,
AAMP, MPHOSPH10, ICMT, AARS2, GNL3, TRNAU1AP, RIF1, SNIP1, AFG3L2, UFL1, CCT2, EIF3I, ASCC3, RTEL1, CYFIP1, RPS13, HCFC1, TP53INP2, POLR1G, PMPCB, MRPL4, EPOP, ACLY, AQR, COA7,
DDX55, HSPA9, CHMP4B, MED23, CTNNBL1, TMEM240, GINS2, PNPT1, POLA1, TSR2, OPA1, SRFBP1, NCAPD2, SNRPB, DTYMK, EXOC7, MARS1, LTV1, CENPI, CENPE, HM13, RARG, NUP107, SH3BP2, C6orf136,
DHX33, ELP2, POLE4, GFER, SRSF1, KIF18A, TOP2A, NUP133, RIOK1, SNRPE, ATP6V1C1, PHB1, YY1, MBD6, CHD1, EIF3B, ADAM15, ZC3H15, TOMM40, EIF4E, DSCC1, RANBP2, PNKP, RPL12, CUL2,
PDCL, PRMT5, DDX27, NOL10, BRAP, PIGV, TP53BP2, TCFL5, UBR4, PDCD7, CHEK1, CIAO3, FNBP4, SEC61A1, SART3, MRPS28, CFAP90, TUBG1, ACTL6A, TANK, EIF3A, TAF1A, TAF6, RFWD3, CCT5,
PRPF38B, NELFCD, PBX1, RUVBL2, GTPBP8, EXOSC1, TRMT6, PDSS2, DNAAF10, SGF29, EXOC1, MRPS30, BIRC5, PAXIP1, DCP2, ELAC2, PTPN23, HNRNPU, ACSL3, PSMC5, MRPL53, SPC24, NEURL4, TAF12, POLR1E,
PATZ1, METTL3, SAMM50, ALG11, EIF2S1, BORA, CHERP, NCSTN, C8orf33, ZBTB35, RPAP1, NFAT5, DONSON, ATL2, CDC37, SMNDC1, PPP1R11, NCKAP1, HUS1, ATP6V1A, MMS22L, POLR2E, CNEP1R1, PTCD3, DHX38,
RPP38, NCAPH2, TEFM, SYMPK, HSPA14, ZC3H18, DAP3, PHB2, HYOU1, MED20, UBL5, STK32B, HAUS3, COX5B, POLG, PTPMT1, VMP1, PABPN1, PNISR, NUP153, PRSS21, PDS5B, RPLP2, RRP15, WDR82,
SOX11, DCTN5, RRP9, RPL31, DHX8, ETNK1, PFDN6, EXOSC7, NELFE, ARL2, RAD9A, METTL16, DDX59, NDUFS7, FDFT1, TBCE, MED6, EPRS1, RPL11, HK2, ZBTB17, PODN, LYPD2, FAM120AOS, UFC1,
FDX2, SOX2, BPTF, NDUFAF3, MYBBP1A, VEZT, NKAPD1, TAF1B, FAM174B, RPP25, MIS18BP1, CLPSL1, TKT, DDX18, SGSM2, TSEN34, NOP10, RPTOR, RPF2, SYNGR3, FANCD2, RPS11, COQ5, LRRC75B, MRPS18B,
NCAPG, H3C7, NPHP1, DYNC1H1, MCM7, SRP19, SUPT6H, TMEM176A, GTF3C3, KRCC1, INTS4, EIF2B4, BPNT1, RPP25L, MRPL57, NRDE2, RBM42, MRPL14, COG8, XRCC5, DDX39B, LMNB1, HID1, PNN, EEFSEC,
LIPT1, DPM3, NIP7, FASN, REG4, EIF3G, SMG1, NUDC, CDYL, SEC61B, POU3F1, COXFA4L2, PLRG1, HOXC5, OXSM, RPF1, ZNF462, EIF5B, APPL1, CALML6, RNASEH1, PFAS, RAB24, PRELID3B, EARS2,
RPL27A, ZMAT2, MPRIP, SNRPD3, MAD2L1BP, METTL1, MOSPD3, FAM9B, PSMA2, TIMP2, PIK3IP1, ZBTB1, EAF1, CCNB1, SMC3, U2SURP, GET4, OR6B3, EIF2B5, EIF3D, UCHL5, RPL19, CENPT, PELO, LSM4,
CS, RFC3, EXOSC10, ATP6V1D, CPOX, PCSK7, TMEM165, IGLL1, NAA50, RHCE, CDAN1, MRPS5, STRIP1, ATXN10, ARMC5, UTP15, HGS, TNS3, OXA1L, ZMYND8, EIF2B2, LAMTOR2, PARN, NOL9, MRPL37,
CDK2, LINC01554, BAP1, MIMS1, ATP5F1D, ORC4, PHIP, PUSL1, SYCE1L, FAM90A1, TM2D3, UTP6, SRF, BYSL, RTTN, RPL13, LSG1, THOC7, CDC45, GSDMD, ATP6AP2, PAGE3, SPRY2, TEN1, ZCCHC3,
MRPS18C, TAF2, SOD2, GLRX5, UNC50, LARS2, SNCB, PRC1, RARS1, C16orf89, MBTD1, SRPRA, COQ2, OSBP, PHF6, COG6, NPPA, LRRC3C, USP8, ZNF75A, TMED2, SLC23A1, WDR18, KCTD14, RBL1,
NPLOC4, MRPL46, THG1L, NSD2, RPL38, QRSL1, PKN3, ZYX, TPD52L2, NOP2, REST, PSMC3, EIF3L, DCPS, PSMA3, RPS18, CCDC57, HNRNPH1, BRF1, GTF2E2, ARPC2, SF3A3, TEX10, SF3B4, SNRPF,
MTIF2, UROD, TIGD5, RPL8, VAX2, SPCS1, TTK, PIGT, BUD23, IL6ST, MRPL18, MFN2, HTATIP2, PIGK, EDAR, SPHK1, DHX16, TRAPPC13, MAD2L2, LRRC41, TAF5L, DCAKD, NOL3, CBFA2T2, MRPL51,
CCDC184, PSMD6, SMG6, PSTPIP1, GPBP1L1, POLR3B, MRPL43, SNUPN, SEC62, KIF11, G6PD, MEN1, PPP4C, CERK, COX19, HNRNPM, PSMG3, SIGMAR1, DNA2, ENOPH1, PTGS1, C5orf34, KHDRBS1, PPME1, CTCF,
UFM1, SPINDOC, OAS2, AKIRIN2, SLC25A45, C1QBP, ACTG1, GGPS1, SF3A2, SLC25A37, SNRPD2, KMT5B, TRRAP, WDR5, SRRT, TM9SF4, RPL10A, NDUFA1, NUP160, ZNF786, CEP63, PGGT1B, RAB1B, CPED1, P2RY14,
SMARCD2, CDO1, ACTB, MED22, LEMD2, NDUFS1, PRR13, CCND1, APOA1, URB1, COG2, SMARCA5, MRPS7, KANSL2, NOM1, SORBS3, CCNI, GFRA3, MED18, TNFRSF12A, HMBS, TXNRD1, RPS15A, MRPL20, MED17,
METRNL, WARS2, NSMCE2, SS18L1, THAP11, PIK3R5, MACO1, NAA38, ZPR1, MRPL12, CDC20, SLC25A19, GDI1, BRPF1, FEM1C, NCAPH, RBMX2, NDUFB6, RPS6KA3, PGP, ART5, C9orf78, NDUFS3, SUDS3, MRPL28,
PSMA4, RNF40, SYT15, EIF3J, GPN1, CD164, KRTAP10-9, SAC3D1, GPAA1, MROH9, FECH, OAS1, DNMT1, SYVN1, RNASEH2C, CD320, DCAF8, NAALADL1, TCEAL4, ERCC6, STAG2, RET, DEFB124, CASKIN2, APOO,
UNG, EIF2B3, TBCB, RBM15B, URB2, ARID1A, TIMM22, CSTF2, CCR5, PSMD4, PET117, HSPA5, TSR3, IBA57, TRIM7, NEO1, SOCS2, SURF6, ALG2, MAP4K2, TMEM41B, SCAND1, ARVCF, NDUFAF5, NUP155,
ATP11AUN, POLR2I, HARS1, NFE2L1, SKP2, PDE4DIP, ACTL8, KCNA5, GPR75, GUK1, KRTAP5-2, ATP5PB, PRSS27, RNASEH2B, FOXC2, UBE2G1, KLHL20, TXN2, DEPP1, ST3GAL6, MPP2, GDI2, NAPA, TSG101, CEP152,
HOMER2, NPAT, MPG, AFDN, MRPL23, BIK, MEAF6, ABCF2, PARD6A, MUC20, RAB11FIP4, PDP1, SLC6A9, BRD1, DUSP9, ATPSCKMT, EXOSC3, CARD10, PKIG, USP37, NECAP2, TM2D1, SSB, DRD4, SPAG9,
CAV1, THAP12, KBTBD11, SSR1, ZNF143, SRP54, ORC1, FKBP10, DNAH10OS, SMURF2, RNMT, ACACA, NHP2, NXT1, ZNF37A, RPS27, STIL, RAET1E, MATCAP1, RAD51, INTS13, PRPF40A, ANKRD53, WDR97, MRPL22,
ZBTB18, ULK2, TEAD4, MRPL40, RPUSD4, VPS25, EXOSC2, CORT, ATR, NDUFA5, FOXM1, PKMYT1, ADRA1B, CSTL1, PNRC1, PLAGL1, NUBP1, GATB, CXCR2, ELOB, TAF7, ZC3H3, CBLL1, KDSR, NUDT8,
PANX3, HCRT, TEX19, UQCR10, SMPD2, EXOC2, ASGR1, YTHDF2, ATXN7L3, NSD1, SUPV3L1, MED31, RNF8, MRPL9, CHTF8, KATNB1, BCKDHB, SEC63, SPANXD, SDF2, TELO2, RPL3L, JUN, NEDD1, BOLL,
DNAAF8, SEC24D, RSU1, SMU1, GRAMD4, ZWILCH, DPEP1, JPT2, POLR1F, DSN1, RAB34, PPP1R16B, RAPGEF1, OR1N1, CXXC1, CCNL2, SEC14L5, GNAT2, BMPR1A, TTF1, KAT6A, CDT1, API5, POLR2F, MCM6,
CHP1, DOHH, GPR20, BLCAP, TAS2R9, AMPD2, COQ4, ARL4D, TUBD1, HSPA8, CDS2, GFM2, ZNF747, ACOX1, TAF4, GMPPA, PDP2, TAF8, TAF10, DDX1, ALOX15B, 101362076, RTN4IP1, PLA2G7, DICER1,
SHQ1, ARL13A, TNIP2, UQCRQ, PLA2G3, CCR7, EXOC5, ZNF593, DCTN6, OR8B4, PSMF1, TSPAN31, COX15, DDX24, GDNF, RTN3, PRKCA, NCK2, NBN, AVEN, DYRK2, H3-4, CD68, YKT6, IFT20,
SPTLC2, MARCHF10, NUF2, MALSU1, SEPTIN12, ZNF696, SLIRP-OT1, DIAPH3, RSF1, ADISSP, CDC5L, GCNT7, TAF3, SNF8, RPS6, CARS2, DDX10, DCTN4, ERCC6L, SERPINB6, HAPLN2, H3C8, PRR7, COG1, GTF2A2,
IPO13, CSNK1A1, EMSY, KCNQ4, RBBP6, CDC25B, DEFB132, PDCD5, SUPT4H1, TNNC2, SWT1, PFDN1, LLGL1, MCM3AP, MRPS6, AGGF1, NUCLEOLIN, SCAPER, MED19, OSR1, MEPCE, TCHH, RNPS1, DPM1, ALG9,
HYPK, BRCC3, CRLS1, MRPS2, MRPS16, ZNF395, DPPA5, PEX3, LRRC58, DHX30, SLC66A3, NTN3, CLGN, POC5, TUBB4B, CASTOR1, TMEM192, MRPL44, SLC26A11, LIN54, SLC43A2, STAT3, MED7, IKZF1, SNRNP40,
RPS4X, SLC30A2, IFI44L, EME1, PCID2, DOK5, TAF9, CMSS1, CACNA1G, SMARCD3, PSME3, ZC3H12D, FRMD4A, RPA2, UQCRC2, TYMP, IMPACT, KLHDC7B, SLC75A1, UBXN1, ORC6, RPUSD3, SNRNP70, LINC01565, NDUFB2,
DCAF13, AKAP8, IDI1, SYNGR2, CEP57, LITAF, OR9K2, ANHX, MRPS26, PGAP2, PRKRIP1, ROGDI, PRSS33, RCCD1, MINAR2, CENPQ, MRPL27, MPLKIP, CREB3L4, DDX42, ASZ1, PIGM, ITGB3BP, ATP5PD, SNU13,
ZKSCAN2, FERMT2, GPC1, CARS1, TUBA3C, RGS9, PDE1B, MUC1, MIEN1, F11, PTX4, TTC36, CPSF7, SH3BGRL3, VMA12, GID8, TMEM95, MRPL2, FSAF1, TAGLN2, TRIM39, PDE6D, GRM2, GKN2, PAIP2B,
ACACB, RPAP2, RBM48, EWSR1, FUT5, AKR1E2, TPRN, UQCC3, YBEY, ALAS2, CCL11, ID3, HMGN1, CENPN, LMF1, CENPM, UPP1, PDSS1, NUP93, SRRM1, HAMP, MYEOV, NDUFV2, KIF4A, KDELR2,
NXF1, GPANK1, ZNF419, CFAP96, RHOA, CDH4, C4BPA, SDE2, CHD4, ALG14, STARD3, TSPAN4, SH2D1B, SMR3B, MICOS13, GDPD1, TRPT1, ZNF217, LAGE3, HSD17B10, SPSB3, C7orf33, FBXW11, TNFRSF17, PPIL2,
PCBP2, LNX2, PRDX6, LSM10, PPP1R12A, SMCO2, ATP6AP1, UXS1, INTS7, EBF4, TUBGCP5, BZW2, AKIP1, SFPQ, RMC1, CHRD, HOXA6, RPS21, PRIMA1, HEATR3, RLIM, KRI1, ATP9B, ALDH5A1, RPLP1,
FNTA, LCK, CASP4, TMEM258, IL15RA, SLURP1, RRBP1, COX11, MFN1, KLF13, PGAP4, SRI, DNAJB14, TMEM179B, ZCCHC9, USP7, MRPL50, NHLRC4, REL, NDUFC2, ERCC1, KRTAP27-1, C2orf66, GABRD, RPL9,
BRK1, SSR2, PAFAH1B2, IKZF4, TRAPPC12, RAD54L, MTFP1, PRDX1, ZNF182, PRKAR1A, USP29, SARS2, ZNF771, ADA, ALDH8A1, NGLY1, PIGC, RPP38-DT, BRD7, DKC1, BCAS2, LRRC43, MRPS9, ZNF790, SURF1,
PGK1, CLTC, COL1A1, ADRM1, PXMP2, TKFC, COA3, NDUFB9, DDX49, CABP4, BEX2, H2AC25, CDV3, METTL8, MCCD1, NEIL2, COQ8B, PNO1, KIF18B, SLC31A2, S100A4, PARP8, WDR26, COQ9, TFAM,
SLC4A7, EPHB4, PSPN, TMEM116, TSEN2, SLAIN2, PBX2, H3C10, PNMT, ASB13, LINGO3, GNMT, MZT1, PAF1, DALRD3, MC2R, USP42, WBP2NL, HAUS1, ZNF300, INCENP, ZNF878, CIAO2A, TUBB4A, FEN1,
RASAL1, CRIPT, RPP14, CCDC137, TBC1D22B, SDC2, PSAPL1, OGG1, RIPOR1, KCNIP3, CNOT3, ITGA2B, MYF5, FADS6, CRYBB2, PLEKHG7, CXCR5, SETD1A, ARHGAP5, SGO1, NDUFAF1, GAL3ST3, NFU1, FRS3, FMC1,
STYX, MRPL19, CARD18, SNCG, LY6G5B, GRAP, BRCA2, ACAN, PSMB6, CCRL2, ATMIN, TMEM259, ETF1, COX6B1, HCST, FAM178B, MAN1A2, GANAB, PGS1, CYTH1, PHYH, SLC47A2, FGF10, FOXP4, PI4KA,
EFCAB11, NUP62, IQCF2, C6orf52, HELT, CCDC83, HCAR2, NPC1L1, CEMIP, DYNLL2, MED9, MAGEA4, PICK1, INSIG1, FNDC3B, NDUFV1, VPS33A, CYP24A1, TSACC, C1orf141, SSR4, HSD17B11, RPS29, WNT10A, CAMLG,
TMEM250, PROS1, ZNF200, PRR14L, ADIPOR1, DCXR, RASSF9, ALDH3B2, SLC25A1, PSG5, LDB3, CLSTN2

Screen: Cell-essential genes in G432NS-Cas9
Hit genes have a minimum BF of 3
Cells: G432NS-Cas9 (Glioblastoma Cell Line)
Setup: Timecourse, 14 Doublings
Phenotype: cell proliferation
